Gene set: Mesoderm-Derived Pdgfra Emergence Aorta GSE114464 5
Species: Mus musculus
Database: Enrichr library RNAseq Automatic GEO Signatures Mouse
Study: GSE114464
Set type: genes differentially expressed between conditions of a GEO RNA-seq study

Up-regulated or higher (250):
1110032F04Rik Ache Afg3l1 Ahcy Ak4 Alad Aldh7a1 Aldoa Alox12 Amt Ank3 Anp32b Ap2a1 Apcdd1 Arid3b Asns Aurka Baiap2 Bex2 Bin2 Bnip3 Brd3 Bysl Carhsp1 Carm1
Cbx2 Ccnf Cct7 Cct8 Cdc20 Cdc34 Cdca2 Cdh2 Cgnl1 Chd7 Chtf18 Clec1b Csnk1e Ctbp2 Dbn1 Dcakd Dlgap4 Dusp4 Dynll2 E2f5 Eme1 Enc1 Eno1 Epb41 Erdr1x
Etv4 Etv5 Exo1 F10 F2r F2rl2 Fam163a Fbrsl1 Fbxl19 Fdft1 Fdps Fer Fermt3 Fgd1 Fhl3 Fhod1 Fignl2 Fkbp4 Foxc1 Fsaf1 Fus Fxyd6 G6B Gas2l1 Gas7
Gfi1b Gipc1 Gnaz Gp1ba Gp1bb Gp5 Gp6 Gp9 Gtse1 Hapln1 Hba-x Hic2 Hipk2 Hmga1 Hmga2 Hmgb3 Hnrnpd Hsd11b2 Hsp90aa1 Hsp90b1 Hspa1a Hspa1b Hspd1 Hsph1 Igdcc3
Igf2bp1 Igf2bp2 Igf2bp3 Irag1 Itga2b Itga9 Itgb3 Kcnj5 Kcnk6 Kif20a Kif22 Kif2c Knstrn Kpna2 Las1l Ldha Lef1 Lgalsl Lmnb2 Lpl Ly6g6f Mapkapk3 Marcksl1 Melk Mettl16
Mfsd2b Midn Mif Mpl Mtap Mthfd1l Nacc1 Nasp Nif3l1 Nkain1 Nol10 Nomo1 Nop2 Nudt9 Nup62 Ogdhl P2rx1 P2ry1 Pbx2 Pcbp4 Pctp Pf4 Pfkl Pgam1 Pgk1
Pheta1 Phf13 Phlda1 Pimreg Pkd1l3 Pkm Pkn3 Plek Plk1 Pls1 Polr3g Pop1 Ppa1 Ppbp Prkar2b Prmt1 Proser2 Psmc5 Psmd2 Psmg1 Pspc1 Rab27b Rab32 Rangap1 Rap1b
Rasa3 Rbm38 Rbpms2 Rcc2 Rcor2 Rgs10 Rilpl1 Riox1 Rps4l Rrm2 Rrn3 Rrp9 Saxo6 Septin9 Shf Siah1b Skp2 Slc14a1 Slc16a3 Slc24a5 Slc2a3 Slc43a1 Smyd5 Snai1 Snca
Snrpn Spats2 Sphk2 Spi1 Src Srsf9 Ss18 Stip1 Stx11 Syt14 Tal1 Tbkbp1 Tbxas1 Tdg Tead2 Tgfb1 Thbs1 Thoc3 Thop1 Tmeff1 Tmem100 Tmem163 Tmem164 Tmem40 Tmem98
Tnfaip2 Tom1l1 Tpbg Tpx2 Traf4 Treml1 Trim28 Trim6 Tspan32 Ttk Tubb1 Ubash3b Ube2c Ufsp1 Umps Usp39 Wasf1 Xpnpep1 Yap1 Ybx3 Ywhag Zcchc3 Zfp13 Zfp64 Zfp703

Down-regulated or lower (250):
Trgv4, Emilin3, Csf1, Slc35f1, Pitx2, Trgj2, Lsp1, Or51e2, Lamc3, Il2rg, Itgb4, Rag2, Hbb-bt, Tapbp, Il17re, Fcho1, Mall, Pgm5, Celsr1, Septin6, Serpina3f, Moxd1, Il12rb1, Kcnab2, Stom,
Tap2, Il7r, Rflnb, Stat1, Ccr8, Pim1, Cps1, Dusp1, Rigi, Dennd3, Cyfip2, Npnt, B4galnt1, Epsti1, Hbb-bs, Spn, Rab44, Pam, Emp1, Gm2a, Pitx1, Klf4, Sytl1, Arhgap9, Col4a6,
Togaram2, Smoc2, Rorc, Plac8, Cybrd1, Fuca2, Tbx21, Nkg7, Arhgef26, Itgb7, Plxdc2, Itgal, Runx3, H2-Q4, Arhgap30, Cd27, Scn5a, H2-T23, Parp10, Rag1, Upk1a, Ccl21a, Cd82, Tap1, Myb,
Fut8, Pglyrp2, Btg2, Cpz, Ifng, Lax1, Trgv5, Sema4a, Bcl11b, Akr1c13, Rac2, Bcl2l14, Gzma, Gzmb, Fibin, Reln, Fgf3, Ikbke, Coro2a, Trpv2, Sult1a1, Cd74, Dkk2, Thbs2, Il23r,
Entpd5, Pacsin1, Cd36, Trbc1, Thy1, Ptprcap, Clec11a, Cd37, Jam2, Septin1, Trbj1-5, Dtx1, Elane, Dcn, Ly6e, Trgc2, Unc45b, Cldn11, Eln, Cxcr5, Lyve1, Arhgap26, Ptpn7, Nr3c1, Btnl9,
Napsa, Il18r1, Abi3bp, Ddx3y, Sema5a, Lrrc17, Nrbp2, Rhoh, Pnkd, Rgcc, Plac9, Cpt1a, Apol7c, Def6, Them6, Psmb8, Colq, Trbj1-3, Ace, Mras, Ltb, Irgm2, Trbj1-7, Selplg, Rassf5,
Klrb1b, Lox, Akr1b7, Igtp, Lamc2, Cbln1, Trbj1-2, Insl5, Trbj1-1, Rasal3, Adgrg5, Cd7, Serpina3g, Cldn2, Trbc2, Cd160, Themis, Ctla4, Plekha7, Ifi203, H2-K1, Susd2, Foxf1, Myh11, Slc45a3,
Mgll, Tpsb2, Irf6, Dgka, Fbln5, Msln, Gbp2, Asb2, Chp2, Fads2b, Trbj1-4, Pde1b, Nlrp6, Scin, Rab11fip5, Samd9l, Arhgap40, Carmil2, Fgl2, Cd3e, Cpa3, Trgc4, Sfrp2, Fam174b, Abca2,
Tox, Tnfaip3, Scart1, Dnm3, Trgc1, Prss57, Fabp4, Il2rb, Arpp21, Hip1r, Col8a2, Lgals3bp, Evpl, Tacstd2, Mamld1, Entpd1, Gbp9, Ezr, Ly9, Anxa1, Abcb9, Gbp3, Cd3g, Ly6d, Col11a2,
Tbc1d10c, Cavin1, Aldh1a1, Jade2, Crispld2, Sash3, Ikzf1, Gdf10, Parvg, Trbv13-2, Bmp3, Irgm1, Fam20c, Tcf7, Septin4, Adgrg1, Trgj1, Edn1, S100a4, Tox2, Parp14, Rtp4, Prnp, Krt5, Sparc
